alpha-estradiol-4434
Homo sapiens, Harmonizome dataset CMAP Signatures of Differentially Expressed Genes for Small Molecules

Set type: small molecule perturbation
Association: gene-small molecule associations by differential expression of gene following small molecule perturbation
Measurement: gene expression by microarray

Increased expression (99):
AKR1C4, AMACR, APBB1, APOE, ARG1, ASCL1, ATP10A, ATP2B3, BAAT, CADM3, CBLC, CBS, CCDC57, COL10A1, COLEC10, CSF2RB, CXCL5, CYP2J2, DHX34, DMC1, DMWD, DTNA, E2F2, EML2, EPHB1,
ERG, EYA3, F13B, FAS, FBXO40, FOXG1, GPLD1, GPR75, GSTM5, GUCY2D, HAP1, HFE, HGD, HUWE1, IGHMBP2, INKA2, IRF4, KERA, KIF1A, KLHDC8A, KRT85, L3MBTL1, LGALS8, LIPE, LOC157562,
LPAR4, MIP, MMP3, MNMIP1, MYL4, N4BP2L1, NDUFA2, NDUFAF5, NDUFB7, NECTIN1, PAPOLA, PDE3B, PDE4DIP, PGAP3, PKNOX2, POU6F1, PPM1E, PSORS1C1, PTGER4, PTGIR, RABEP2, RETREG1, RNASEL, SCAND2P, SERPINB10,
SFRP4, SLC10A1, SLC17A7, SLC48A1, SLC4A7, SLC5A2, SLC67A1-AS, SLC6A11, SLCO1B1, SLCO2B1, SPRED2, SPTBN5, STAT2, SYDE1, TASL, TLX2, TNFSF18, TPP1, TSPAN2, ZFHX2, ZFPM2, ZKSCAN7, ZNF235, ZNF362

Decreased expression (98):
- ADGRG2 (adhesion G protein-coupled receptor G2)
- ALPK1 (alpha kinase 1)
- ANKH (ANKH inorganic pyrophosphate transport regulator)
- ANP32A-IT1 (ANP32A intronic transcript 1)
- ANXA2P1 (annexin A2 pseudogene 1)
- ARHGEF10L (Rho guanine nucleotide exchange factor 10 like)
- B3GNT3 (UDP-GlcNAc:betaGal beta-1,3-N-acetylglucosaminyltransferase 3)
- CATSPERZ (catsper channel auxiliary subunit zeta)
- CBL (Cbl proto-oncogene)
- CBX8 (chromobox 8)
- CCDC186 (coiled-coil domain containing 186)
- CD82 (CD82 molecule)
- CDKN1A (cyclin dependent kinase inhibitor 1A)
- CEBPA (CCAAT enhancer binding protein alpha)
- CES3 (carboxylesterase 3)
- CHST8 (carbohydrate sulfotransferase 8)
- CIDEC (cell death inducing DFFA like effector c)
- CISH (cytokine inducible SH2 containing protein)
- CLCN6 (Cl-/H+ antiporter 6)
- COL9A3 (collagen type IX alpha 3 chain)
- CORT (cortistatin)
- CXCL3 (C-X-C motif chemokine ligand 3)
- DBNDD1 (dysbindin domain containing 1)
- DHRS9 (dehydrogenase/reductase 9)
- DNAAF11 (dynein axonemal assembly factor 11)
- DNAJA4 (DnaJ heat shock protein family (Hsp40) member A4)
- DRC4 (dynein regulatory complex subunit 4)
- EPPK1 (epiplakin 1)
- ERN2 (endoplasmic reticulum to nucleus signaling 2)
- FAAP24 (FA core complex associated protein 24)
- FANCE (FA complementation group E)
- FRMD1 (FERM domain containing 1)
- GRTP1 (growth hormone regulated TBC protein 1)
- GTF3C5 (general transcription factor IIIC subunit 5)
- H1-4 (H1.4 linker histone, cluster member)
- H4C3 (H4 clustered histone 3)
- HERC6 (HECT and RLD domain containing E3 ubiquitin protein ligase family member 6)
- HNRNPA3P1 (heterogeneous nuclear ribonucleoprotein A3 pseudogene 1)
- HOOK1 (hook microtubule tethering protein 1)
- HOXB2 (homeobox B2)
- HROB (homologous recombination factor with OB-fold)
- IL12A (interleukin 12A)
- IL1RAPL2 (interleukin 1 receptor accessory protein like 2)
- INO80D (INO80 complex subunit D)
- ISL1 (ISL LIM homeobox 1)
- KBTBD11 (kelch repeat and BTB domain containing 11)
- KCNS3 (potassium voltage-gated channel modifier subfamily S member 3)
- KIRREL1 (kirre like nephrin family adhesion molecule 1)
- KLHL29 (kelch like family member 29)
- KLRG1 (killer cell lectin like receptor G1)
- LMTK1 (lemur tail kinase 1)
- LOC390998
- MILR1 (mast cell immunoglobulin like receptor 1)
- MTHFSD (methenyltetrahydrofolate synthetase domain containing)
- MXD3 (MAX dimerization protein 3)
- MXRA8 (matrix remodeling associated 8)
- NAA80 (N-alpha-acetyltransferase 80, NatH catalytic subunit)
- NCALD (neurocalcin delta)
- NEUROD4 (neuronal differentiation 4)
- NID2 (nidogen 2)
- NPY1R (neuropeptide Y receptor Y1)
- NT5M (5',3'-nucleotidase, mitochondrial)
- PDE12 (phosphodiesterase 12)
- PER3 (period circadian regulator 3)
- PGPEP1 (pyroglutamyl-peptidase I)
- PHC1 (polyhomeotic homolog 1)
- PIN1P1 (peptidylprolyl cis/trans isomerase, NIMA-interacting 1 pseudogene 1)
- PLA1A (phospholipase A1 member A)
- PLD2 (phospholipase D2)
- PODXL2 (podocalyxin like 2)
- POMT2 (protein O-mannosyltransferase 2)
- POU3F2 (POU class 3 homeobox 2)
- PRKAR2B (protein kinase cAMP-dependent type II regulatory subunit beta)
- RHBDF1 (rhomboid 5 homolog 1)
- RPA4 (replication protein A4)
- RPS6KA2 (ribosomal protein S6 kinase A2)
- RTL10 (retrotransposon Gag like 10)
- SCAMP5 (secretory carrier membrane protein 5)
- SCGB2A2 (secretoglobin family 2A member 2)
- SLC25A23 (solute carrier family 25 member 23)
- SMO (smoothened, frizzled class receptor)
- SOSTDC1 (sclerostin domain containing 1)
- STAG3 (STAG3 cohesin complex component)
- TAF13 (TATA-box binding protein associated factor 13)
- TCEAL2 (transcription elongation factor A like 2)
- TGFBRAP1 (transforming growth factor beta receptor associated protein 1)
- TMEM120B (transmembrane protein 120B)
- TMEM8B (transmembrane protein 8B)
- TRPS1 (transcriptional repressor GATA binding 1)
- TRPV6 (transient receptor potential cation channel subfamily V member 6)
- TSPYL2 (TSPY like 2)
- TUBA3C (tubulin alpha 3c)
- YY2 (YY2 transcription factor)
- ZBTB22 (zinc finger and BTB domain containing 22)
- ZNF276 (zinc finger protein 276)
- ZNF528 (zinc finger protein 528)
- ZNF76 (zinc finger protein 76)
- ZNF778 (zinc finger protein 778)
